Organism: Homo sapiens
Source: Enrichr library RNAseq Automatic GEO Signatures Human
Set type: genes differentially expressed between conditions of a GEO RNA-seq study

Up-regulated or higher (250):
GNAO1, CDC20, C8orf33, EIF4A3, SEPHS1, MIF, ARF4, CCDC124, ENAH, NALF2, TXNIP, PAPSS2, BSN, EIF4EBP1, CUL3, PSMC2, GPRIN1, ATXN10, PSPH, ME2, COMMD9, WASHC5, MTCL3, AP3B2, PSMB6,
CACYBP, YBX1, PYGB, CDC42EP1, CNOT11, ATAD3A, NDUFS6, UBE2E1, NARS1, HSPH1, ABCE1, TMEM54, NHP2, SNRPC, CUTC, RCC2, PPP1R1A, PAX5, CORO1C, NFKBIB, GTF3A, GPRASP2, EBNA1BP2, INA, TRIM71,
RBM3, KPNA4, VPS33A, ANP32A, FYN, MCC, STOML2, SNAPIN, MRPL47, ACLY, PHF21B, PKIA, MRPS10, ENOPH1, COPS6, PMF1-BGLAP, ACTL6B, CNN3, UBE2M, CTXN1, MAP7D1, TAGLN2, PALLD, PPID, MYO1D,
ALYREF, TPI1, CALM3, MRPL28, RAB39A, ALDH1B1, SCN3B, SYP, MAGOH, GAMT, SH2D3C, SHOC2, TRMT6, HAUS2, UCHL5, CDKN2A, RP11-577H5.5, TMEM145, BICDL1, GYPC, HSPA9, GXYLT2, AAMP, TBCB, SNCA,
DNAJA1, ACTR3, MRPL39, CCT5, KCTD20, LSM4, GTPBP4, SMARCA5, NFASC, BEX1, C1orf122, HNRNPM, PRELID1, PDK3, KIAA0408, CAP1, SYT14, CPLX1, STX6, SYT2, PRPSAP2, RP11-673C5.1, MAPK8IP2, ARPC4, TTPAL,
PGAM5, SRM, MAPK8IP1, NRAS, XTBD1, ATG5, RIMS3, RUVBL1, PRDX1, IRAK1, PUSL1, PSMD10, PSMA7, TSNAX, MRPL21, STIP1, KCNA2, CHGA, SCAMP5, PGBD5, WARS1, CALM1, STRBP, SNRPA1, HSD17B10,
CKB, CACNA1B, BUB1, PPIL1, DTD2, MEMO1, UBE2S, MRPL23, KCNC1, GNG4, EMILIN2, MED20, PNPO, PSME3, HMOX1, RBM42, PNO1, UROS, PEPD, GRK6, ARHGAP19, HACL1, FHL1, EIF5A, WDR46,
BCKDK, MRPL12, EHD4, DCAF12, RFK, MRPL3, MARS1, H3-3B, PSMD1, RANBP1, MRM2, CDK6, ALDH1A2, TAF9, DENR, BIRC5, RAB11FIP4, MAP1LC3B, DNAJB5, HSP90AA1, RNASEH1, ATP1A3, RAB5C, UBB, ECHS1,
TXNDC17, SSRP1, NMNAT2, RAD23B, PSMD8, DNAAF3, POLR3B, SBDSP1, TUBA1B, TIMMDC1, PPP2CA, CPLX2, NOC4L, CPSF2, BCAS2, MRPL58, EIF4G2, RAB31, TMOD3, POLDIP2, VSTM2L, ALKBH3, CYC1, MAPKAP1, ATG3,
DAP, DARS2, YKT6, PSMD2, RAB35, RAB3C, PPP1R3B, AMMECR1, KLF10, NDUFAF3, HEATR3, C8orf88, SLC25A39, STMN3, CNDP2, CMTM3, NT5DC2, ATP6V1B2, RCOR2, CAMKV, DLGAP3, TMEM198, THOC7, GHITM, MRPL13

Down-regulated or lower (250):
PDE6C FITM2 FAM229A GATD1 POU4F1 PTPRM ZFP36 LYG1 SLC9A3 MT-CYB LRP1 C2orf68 ENPP2 TMEM198B COL6A1 DNAH1 LPCAT4 SLC9A5 CCDC180 STAC3 SUGP2 LRRC39 PCED1A RNF123 CREBZF
ZNF121 ZCCHC12 RPS6 LUC7L CUL7 DRP2 ANKRD36C GPR50 CEACAM19 PNISR EFHC1 ORC6 CPS1 BTN3A3 CDH23 ASIC1 SLC4A5 VPS51 CD109 CACNG8 LAMA5 TTC14 DERL3 C2 CUL9
TAPBP CCDC14 LOXL4 LEAP2 RP11-726G1.1 AP1G2 RSRC2 SYNE2 WNK4 ZNF862 CNTNAP3B JUNB DDR2 THBS3 LUC7L3 RP11-295K3.1 MELTF ACCS NHLRC3 C1QTNF6 TTLL3 WASH5P MROH1 IFITM10 HSPA8P13
FNBP4 TSSK3 DNAH17 SLC25A27 LTBP4 ANKRD19P TTN TARBP1 KIF28P FADS3 ANKRD36B ABAT ADAMTS2 IGSF8 DLEC1 CCDC150 MAFB ANKRD36 EIF4B H2BC15 STARD9 HIGD2A GLA ZBED6 ALDH8A1
L3HYPDH MSH5-SAPCD1 NPIPB6 SPIN3 ABCC6 MYO15B IL9RP3 COLQ LMF1 NEB FAXDC2 FKTN CLDN15 KCTD19 INTS6L PPIP5K1 FOSB AHSA2P ADGRG6 CTB-52I2.4 RP11-419C5.2 OR2H5P TMEM132B LAMB2 ZNF514
ARGLU1 LTB4R HLA-DPA1 CALCOCO1 ZNF83 AOC3 GAS6 SCART1 XRCC2 TRIM52 AL589743.1 NFKBID SLC20A1 MC1R RP11-504P24.3 AP006285.1 COL7A1 PPT2 EGR1 SEC31B C1S SLC2A12 AC138969.4 ITPR3 RBM17
AP006285.2 LLNLF-173C4.2 CPT1B EIF4A2 TMEM63A NABP1 AGRN PLA2G6 COL4A4 SEMA4G DNPH1 CHKB-CPT1B TNFRSF13C ARC RNF207 DISP1 KRTAP5-1 SULT1A3 HYPK COL27A1 NODAL FAHD2B TMEM80 TMEM8B WASH6P
NAALAD2 TCAM1P PAN2 IL9R KCND1 COL4A2 LGALS3BP GCNA OVGP1 MZF1 AOC2 RSRP1 TBC1D3L SLC25A6 MASP2 BRME1 SSPOP FAM157A LRRC7 SAT1 PNPLA6 NLGN3 CNPY3 BTN3A1 PPP1R3E
P2RY11 SRSF5 MOGS COL6A2 ZGRF1 TNC EIF3L MPDZ UBAP1L NKTR WDR27 CLK1 COL18A1 AMY2B NEIL1 SHISA4 ERAP2 CLK4 FMNL1 RPL22L1 RP11-574K11.31 ZDHHC6 UPK3BL1 TENM1 AC068279.3
IDUA MCOLN3 ALPK3 RYR2 PRSS30P RNPC3 COL4A1 MT-ND6 GADD45B H2AC25 PLXNB1 DAGLB PAQR6 ABCA5 ANKRD10 HSP90B1 LRIT3 MFGE8 OTOG ZFC3H1 AP000769.1 RP11-159D12.5 SACK1H ADCY6 LETMD1

Gene list: Individual Rbm17 U2Surp Cherp GSE107648 2
Study: GSE107648
